Gene list: CRCGN014_HEPG2_24H:B16
Species: Homo sapiens
Database: Harmonizome dataset Carcinogenome Chemical Perturbation Carcinogenicity Signatures
Description: caffeine 40.4 um perturbation at 24 h in HEPG2 (Carcinogenome)
Set type: small molecule perturbation
Association: gene-small molecule perturbation associations by differential expression of gene following small molecule perturbation
Measurement: gene expression by L1000 assay

Increased expression (55):
- AMDHD2 (amidohydrolase domain containing 2)
- CNPY3 (canopy FGF signaling regulator 3)
- INPP1 (inositol polyphosphate-1-phosphatase)
- CDPF1 (cysteine rich DPF motif domain containing 1)
- TXNRD1 (thioredoxin reductase 1)
- ADGRE5 (adhesion G protein-coupled receptor E5)
- PHKA1 (phosphorylase kinase regulatory subunit alpha 1)
- SFTPB (surfactant protein B)
- ABCC5 (ATP binding cassette subfamily C member 5)
- FOSL1 (FOS like 1, AP-1 transcription factor subunit)
- STK10 (serine/threonine kinase 10)
- UBQLN2 (ubiquilin 2)
- TRIB3 (tribbles pseudokinase 3)
- PPARG (peroxisome proliferator activated receptor gamma)
- MAPKAPK5 (MAPK activated protein kinase 5)
- ZFP36 (ZFP36 zinc finger CCCH-type)
- SQSTM1 (sequestosome 1)
- IER3 (immediate early response 3)
- MEF2C (myocyte enhancer factor 2C)
- MVP (major vault protein)
- LCN2 (lipocalin 2)
- MAP7 (microtubule associated protein 7)
- STX1A (syntaxin 1A)
- CCP110 (centriolar coiled-coil protein 110)
- CDK7 (cyclin dependent kinase 7)
- EGR1 (early growth response 1)
- SQOR (sulfide quinone oxidoreductase)
- CASP2 (caspase 2)
- EIF4EBP1 (eukaryotic translation initiation factor 4E binding protein 1)
- CLPX (caseinolytic mitochondrial matrix peptidase chaperone subunit X)
- SRC (SRC proto-oncogene, non-receptor tyrosine kinase)
- PPRC1 (PPARG related coactivator 1)
- MBNL2 (muscleblind like splicing regulator 2)
- CASC3 (CASC3 exon junction complex subunit)
- UBA1 (ubiquitin like modifier activating enzyme 1)
- YARS1 (tyrosyl-tRNA synthetase 1)
- CYCS (cytochrome c, somatic)
- TUBB6 (tubulin beta 6 class V)
- WBP2 (WW domain binding protein 2)
- SPTAN1 (spectrin alpha, non-erythrocytic 1)
- RALB (RAS like proto-oncogene B)
- GRB10 (growth factor receptor bound protein 10)
- ABHD4 (abhydrolase domain containing 4, N-acyl phospholipase B)
- NANOS3 (nanos C2HC-type zinc finger 3)
- HGS (hepatocyte growth factor-regulated tyrosine kinase substrate)
- BLVRA (biliverdin reductase A)
- TEX10 (testis expressed 10)
- IL4R (interleukin 4 receptor)
- GARS1 (glycyl-tRNA synthetase 1)
- RAB7A (RAB7A, member RAS oncogene family)
- CDC45 (cell division cycle 45)
- GTPBP2 (GTP binding protein 2)
- VAT1 (vesicle amine transport 1)
- ACOT9 (acyl-CoA thioesterase 9)
- POLD4 (DNA polymerase delta 4, accessory subunit)

Decreased expression (40):
LDHD, PCNA, IARS2, ZNF586, HAT1, IDH1, PLK1, PEG10, CNDP2, CCNB1, HMGCR, CEBPA, ZW10, ISOC1, BNIP3L, TCTN1, FBXO7, ALDOC, PPP2R3C, LSM6, RFC2, HMGCS1, ST6GALNAC2, RBM15B, EIF5,
DSG2, CRELD2, PSRC1, PDZD2, PDIA3, SOAT2, FDFT1, MED22, ALDH7A1, B4GAT1, POLE2, TNIP1, BNIP3, SUPV3L1, CCNA2
